Organism: Homo sapiens
Source: Harmonizome dataset Carcinogenome Chemical Perturbation Carcinogenicity Signatures
Set type: small molecule perturbation
Association: gene-small molecule perturbation associations by differential expression of gene following small molecule perturbation
Measurement: gene expression by L1000 assay

Increased expression (32):
UBQLN2, P4HTM, NR3C1, RRS1, PNKP, CLPX, ABCC5, SAA2, PMM2, BAX, CEMIP2, H2BC12, DYRK3, GFOD1, MEST, IKZF1, CCNA1, GPER1, PTK2, PLD3, TRIM13, CREG1, NUP133, LCMT2, ABCC8,
SSBP2, SRC, SNPH, KCTD5, SLC39A7, DPY19L4, ERC1

Decreased expression (45):
- ZNF586 (zinc finger protein 586)
- IARS2 (isoleucyl-tRNA synthetase 2, mitochondrial)
- CD320 (CD320 molecule)
- SLC35F2 (solute carrier family 35 member F2)
- GNAS (GNAS complex locus)
- ST6GALNAC2 (ST6 N-acetylgalactosaminide alpha-2,6-sialyltransferase 2)
- PCNA (proliferating cell nuclear antigen)
- CCDC86 (coiled-coil domain containing 86)
- CCNB2 (cyclin B2)
- SLC7A5 (solute carrier family 7 member 5)
- RFC2 (replication factor C subunit 2)
- POLR2I (RNA polymerase II subunit I)
- ADI1 (acireductone dioxygenase 1)
- EIF5 (eukaryotic translation initiation factor 5)
- CSK (C-terminal Src kinase)
- ETFB (electron transfer flavoprotein subunit beta)
- MAP4K4 (mitogen-activated protein kinase kinase kinase kinase 4)
- CAB39 (calcium binding protein 39)
- GCAT (glycine C-acetyltransferase)
- SLC6A16 (solute carrier family 6 member 16)
- SOD1 (superoxide dismutase 1)
- GDF15 (growth differentiation factor 15)
- IMPDH1 (inosine monophosphate dehydrogenase 1)
- CIAPIN1 (cytokine induced apoptosis inhibitor 1)
- GLOD4 (glyoxalase domain containing 4)
- SH3TC2 (SH3 domain and tetratricopeptide repeats 2)
- COX6A1 (cytochrome c oxidase subunit 6A1)
- AOC2 (amine oxidase copper containing 2)
- POU4F1 (POU class 4 homeobox 1)
- ZCWPW1 (zinc finger CW-type and PWWP domain containing 1)
- ZNF442 (zinc finger protein 442)
- MMP25 (matrix metallopeptidase 25)
- KIF5A (kinesin family member 5A)
- NME1 (NME/NM23 nucleoside diphosphate kinase 1)
- APRT (adenine phosphoribosyltransferase)
- GDF7 (growth differentiation factor 7)
- CMC2 (C-X9-C motif containing 2)
- ZNF721 (zinc finger protein 721)
- OR2H1 (olfactory receptor family 2 subfamily H member 1)
- OR1A1 (olfactory receptor family 1 subfamily A member 1)
- LDHD (lactate dehydrogenase D)
- BPHL (biphenyl hydrolase like)
- RALA (RAS like proto-oncogene A)
- AASS (aminoadipate-semialdehyde synthase)
- PPCDC (phosphopantothenoylcysteine decarboxylase)

Gene list: CRCGN014_HEPG2_3H:A13
diethyltoluamide 39.6 um perturbation at 3 h in HEPG2 (Carcinogenome)
